Organism: Homo sapiens
Source: Enrichr library Ligand Perturbations from GEO
Set type: genes differentially expressed after treatment with a ligand
Resource: http://www.ncbi.nlm.nih.gov/geo/

Up-regulated or higher (311):
ABHD3, ACACB, ACOX2, ACSS1, ACTG2, ADORA1, AFAP1L2, AFF3, AGMAT, ALDH3B2, ANXA1, AOX1, APOA1, APOD, ASS1, ATL3, AUTS2, BCL2, BMP7, BOP1, BST2, CA12, CA5B, CA8, CALHM2,
CALML5, CASK, CCDC83, CCM2L, CCN5, CCT2, CD27-AS1, CD99L2, CDC20, CEBPA, CELSR2, CENPV, CHCHD10, CHST15, CKB, CLDN1, CLPSL2, CLSTN2, CMBL, COL12A1, CRABP1, CRABP2, CTPS1, CTXN1, CYC1,
CYP26B1, CYP4F11, DCDC2, DCPH1, DEGS2, DNAJA4, DNAJC12, DNAJC22, DNLZ, DOK7, DPYSL4, DUSP5, ECHS1, EFEMP1, EFNB2, ELAPOR1, ELAPOR2, ELOVL2, ENDOG, ESR1, EVL, F12, FAM178B, FAM216A, FAM234B,
FAM43A, FBP1, FBXL6, FCMR, FGFRL1, FKBP4, FOXC1, FSCN1, FUOM, FUT8-AS1, GAL, GASK1B, GBP2, GDAP1, GDPD3, GEMIN2, GFRA1, GHDC, GHR, GLA, GPRC5A, H19, H2AJ, H2BC11, H2BC12,
H2BC5, H2BC9, H3C10, H3C7, H3C8, H4C11, H4C12, H4C8, HAUS7, HBA1, HENMT1, HES6, HNRNPA1, HPN, HSPA4L, HSPB8, HSPH1, IFI27, IFI30, IFI6, IFIT1, IFIT2, IFITM1, IFITM2, IFITM3,
IL17RB, IL20, IL2RB, IPO4, IRF9, IRX3, IRX4, IRX5, ISG15, ITGA2, ITM2A, ITPK1, ITPR1, JAK2, JPH1, KCNF1, KCNK12, KCNK5, KCTD15, KICS2, KIF12, KITLG, KREMEN2, KRT13, KRT16,
LAGE3, LCP1, LGALS3BP, LINC00052, LOC90768, LRFN4, LURAP1L, MALL, MAP6D1, MARS1, MAST4, MB21D2, MCC, MCCC2, MCRIP1, MDK, MGP, MICB, MIR503HG, MMP9, MOCOS, MOCS2, MRPL12, MRPL36, MRS2,
MSI2, MUCL1, MYB, MYBPH, MYEOV, NAA10, NAB2, NBL1, NDUFAF6, NEIL2, NETO2, NKD2, NOLC1, NRBP1, NRCAM, NRIP1, NSUN2, NT5E, OASL, OGFRL1, OLFM1, OLFML3, ORAI1, P2RX4, PAFAH1B3,
PALLD, PAQR4, PARD6A, PARP9, PCDH19, PCP4, PDLIM7, PDZK1, PIK3C2B, PIP4K2C, PLAC1, PLAC8, PLEK2, PLEKHA4, PLEKHG4, PLGRKT, PMEL, PODXL2, PPARGC1A, PRPH, PRR7, PRSS23, PTGER2, PTGES, PTGR1,
PTMS, RAB31, RAB32, RAB5IF, RAMP1, RAP2C, RAPGEFL1, RASGRP1, RASL11B, RBPMS2, RCL1, RECQL4, RERG, RHOB, RHOBTB3, RHOG, RHOU, RIGI, RNF43, RPL29, RPS7, RRS1, RSRC1, RTN4RL1, S100A8,
S1PR3, SALL4, SAMD9, SCARNA13, SCARNA23, SDF2L1, SDSL, SEC61A2, SERPINA3, SERTAD1, SGCG, SHC4, SHISA2, SHROOM3, SIPA1L2, SLAIN1, SLC25A10, SLC25A15, SLC25A30, SLC26A2, SLC39A6, SLC3A2, SLC52A2, SLC5A8, SLCO2A1,
SNORC, SNORD13, SPINK4, SPRR1A, SPRR3, SRGAP1, STAT1, STC2, STK26, SUSD2, SYT12, TBC1D16, TEAD2, TENM3, TENT5C, TESC, TEX19, TGIF2, THBS1, TIMELESS, TMEM150C, TMEM158, TMEM205, TMT1B, TMTC3,
TPD52L1, TSKU, TUBB3, TUBB4B, UNC5A, VGF, VIP, VPS33A, XPOT, ZNF324, ZNF462

Down-regulated or lower (289):
ABCA4, ACAD11, ACSL3, ACTA2, ADGRG6, ADM, AGR2, ALCAM, ALDOC, AMOT, ANKRD37, ANXA4, APOM, APPBP2, ARFGEF3, ARL6IP5, ATOSA, ATP1B1, ATP8B1, ATXN1, B4GALT5, BACE2, BAG1, BBX, BCAS1,
BCAS3, BCL6, BICRAL, BNIP3L, BRPF3, C1orf115, CAV1, CAV2, CCN1, CCN2, CCNO, CD2AP, CD47, CDC50A, CDH10, CDH3, CDK6, CEACAM6, CEMIP, CFLAR, CIRSR, CITED2, CLN3, COA5, COBLL1,
COPS7B, CREB3L2, CREB3L4, CROT, CTNND2, CUEDC1, CUTALP, DCBLD2, DEMA1, DENND11, DENND2C, DHRS3, DIPK2A, DIRC3, DKK1, DOCK11, DRAM1, DSP, DUSP1, EDARADD, EDN1, EFNA1, ELF3, ENPP5, ENTREP2,
EPAS1, EPB41L4A-AS1, ERC2, ERO1A, ESYT2, FAM13A, FAM162A, FAM20C, FGD3, FLOT1, FOS, FOSB, FYCO1, GABBR2, GABRP, GALNT12, GAREM1, GCA, GCNT1, GDF15, GJA1, GLRX, GOLGB1, GOLM1, GOLPH3L,
GPR160, GPX8, GRAMD2A, H3-3B, HES2, HEY1, HILPDA, HK2, HMCN1, HOXA5, IDH1, IER3, IGIP, IL12A, IL1R1, INHBB, IQGAP1, IRF1, ITPRIPL2, JUN, JUNB, KDM3A, KIF5C, KRCC1, KRT24,
KRT81, LAMB1, LARP6, LHFPL6, LIMCH1, LINC00294, LINC00921, LMO2, LOC100129550, LPP, LRFN5, MAN1A1, MAP7D2, MARCKS, MBNL2, MFSD11, MFSD6, MIMS2, MIR21, MLPH, MMP10, MOB3B, MOGS, MPZL2, MSX2,
MT1A, MT1F, MT1X, MT2A, MTURN, MYCBP2, MYO1B, N4BP3, NBEA, NDRG1, NELL2, NMD3, NPHP3, NR4A2, NT5C2, NTN4, NXPH1, OPN3, PAPSS2, PCGF1, PCGF5, PCGF6, PCYOX1, PDLIM5, PGCKA1,
PGM1, PHACTR2, PKIA, PKP2, PLCB1, PLEKHS1, PMEPA1, POGLUT3, PPP1R13L, PPT1, PREX1, PRICKLE2, PRKCA, PROM1, PROM2, PRPS1, PRRC1, PTGFRN, PTMA, PXDN, PYGL, RAB20, RAPGEF4, RBM43, RCAN1,
RDX, RERGL, RFTN1, RHOV, RND3, RNF144B, RNF145, RNF170, RNF39, RNF5P1, RPRM, RRAGD, S100A16, SASH1, SAT1, SCRN1, SCUBE2, SESTD1, SGCE, SH2D4A, SH3BP4, SH3YL1, SIGLEC6, SLC16A9, SLC18B1,
SLC22A23, SLC25A36, SLC2A3, SLC31A2, SLC39A10, SLC44A3, SLC66A3, SMCO4, SNAI2, SNORD12C, SNORD89, SNRPD3, SPATS2L, SPNS2, SPRY2, SRRM2, ST3GAL4, STK39, STOX2, SUMF1, SYK, TCEAL3, TFAP2A, TGFB2, TGFBI,
TIGD2, TIGD7, TM7SF3, TMC4, TMEM123, TMEM135, TMEM243, TMEM45B, TNFRSF21, TOMM20, TPBG, TRIP12, TRIQK, TSPAN15, TSPAN3, TSPAN5, TSPAN9, TTC31, UBA5, UGDH, UNC13D, USP6NL, VAMP2, VAMP8, VASN,
VGLL1, VMA22, VTCN1, VTRNA1-1, WBP1, WNT10B, WNT5A, XRN1, ZFP36L2, ZKSCAN1, ZNF175, ZNF22, ZNF514, ZNF91

Gene list: 3beta-Adiol(17beta-diol)_human_MCF7cells_GSE33287_ligand:79
Study: GSE33287
